Silenced gene: HCFC1R1
Species: Homo sapiens
Database: CM4AI KOLF21J CRISPRi Gene Perturbation Atlas, Harmonizome

Up-regulated genes (251):
SCNN1B, SLC25A44, COMMD4, NPAS4, PISD, OLIG2, LUC7L3, OTOP3, TCF21, IGFL1, TXNDC2, ZNF207, PATJ, DEPDC7, RBBP8NL, AAAS, POSTN, NFAM1, TNFSF10, CTXND2, KRTAP4-1, ANGPTL7, GPRIN3, EBLN1, CIROP,
WFDC10B, TCF23, KCNE4, PDE1B, OR52K2, AQP7, GATA1, CNBP, DHH, SRSF6, LGALS12, OXT, CYP8B1, FARS2, MFAP5, PSCA, XAF1, PRDM16, C3orf22, REPIN1, SOX1, LY6G6D, ATP13A4, LONRF3, MYRF,
CIB4, SPAG16, ALG12, TUBA3D, CPA3, MSRB1, BRS3, SLFN14, ITPR3, SAA1, TNFRSF19, KNG1, INO80C, ERGIC2, TRIM37, MS4A5, TMIGD1, MINAR2, MLC1, BMP3, ZG16B, NT5C1A, FAM221B, GALNTL5, SMCO4,
TPBGL, POU3F3, VWA1, CARD10, FGF10, CFAP65, EXTL1, ARL5C, SLC6A13, AKR7A3, EPS8L2, GANAB, HHIPL2, MMP20, ENPP6, KLF1, CENPH, ZNF98, CHIT1, DBX2, FEM1C, PRR16, H2BC9, HPR, OTUD6A,
HTR4, BPIFB1, C9orf152, HELQ, RAX2, SBSN, LRRC31, NMI, ARL14EPL, CSTA, PRSS37, LAPTM5, SLC22A1, CHI3L2, POF1B, KLK12, TMEM139, SLC22A13, MARCOL, TPTE2, ANKRD34A, PITHD1, POU2AF1, SMIM31, CDH20,
GIP, HES5, DEGS2, TLE5, PAX7, UBE2L5, BICRAL, IL5, OR5P3, TERF2, STX3, ZBP1, MAP4K2, ZNF705D, DPEP3, TMPRSS3, METTL21C, SLC27A3, NFRKB, KCNA7, CCDC116, GPR52, SRPX2, SERPINB2, KIF2B,
TMEM52B, NPIPB7, HLA-DQA1, MPP4, ERVK3-1, TRIM15, GREP1, TYROBP, SLC25A41, NFE2L3, KCNA2, FOLR3, CDK20, AQP9, FAM240C, OR11A1, FAM135B, HSPB7, MBOAT4, SLC16A7, SLC23A3, MAS1, GOLGA8R, CD38, SLC46A2,
LYVE1, S100A5, UGT2B11, SLC1A3, FSD1, MIP, BLNK, UBALD1, ACER1, FPR1, HCRTR2, PLVAP, ZNF473, C8G, ZAP70, IL21R, OR52K1, PTPN22, TPRKB, EIF2AK3, TMIGD2, SERPINA11, C4orf17, TFEC, GRXCR1,
GHSR, C11orf87, DRC1, LPAR5, AGR2, RSPH4A, ALOX5AP, CFAP61, PRL, SPMAP2L, HRCT1, SLC6A18, GCC2, LARS1, HSPBP1, FXYD1, FOXJ1, MTCH1, ATAD3B, RNF5, SCG2, ADGRF5, TAS2R13, C1QTNF9B, CCDC42,
SLC6A4, MAFG, ZEB2, KCNF1, BBIP1, PI16, OLFM4, EGLN2, OR7C1, LANCL3, RLBP1, PGC, PRR29, NIF3L1, DNAH3, KCNG3, CCDC90B, HTR3C, SRRD, H2BC3, TMEM273, GYS2, OXTR, POLL, MAPK15,
CPA4
